Set: MCF7 CYC116 10NM 24H
Species: Homo sapiens
Database: Enrichr library Sciplex Drug Perturbation Signatures 2025
Set type: genes differentially expressed after treatment with a drug or compound
Resource: https://jaspar.elixir.no/

Up-regulated or higher (500):
SETD2, TBC1D5, PRXL2A, WWP1, COMMD10, SLC3A2, PITPNM2, WDR33, VPS72, HS6ST3, RPS3, ZZEF1, BFAR, NUP58, FKBP4, NPEPPS, LRPPRC, PAPSS1, ERBB4, EIF4G1, EIF4B, TMEM205, SURF4, GNGT1, PHIP,
MACROD2, RB1CC1, SOS1, CYTH3, RPL18A, HDAC8, SCUBE2, EPRS1, BSG, AVL9, RPL29, SCFD2, FXYD3, RPL6, TRAFD1, GSE1, RSBN1L, RAD23B, LGALS3, INHBA, ARFGEF2, MON2, RNF149, PHF2, AKAP9,
ESR1, SLC5A6, PPP1R15B, MYL6, SPTBN1, CS, NKAIN1, KRT18, NACA, FUS, PLCXD3, ENSA, COP1, RPL7, DIP2B, SLC25A13, UBR5, TMEM120B, GOLGA2, RC3H2, SLC31A1, BICD1, MTIF3, CEACAM5, HACD3,
CERS6, WDR43, BCAS4, PSMD6, PPIB, RBFOX2, RPL18, BMERB1, CCNK, XPO6, ZDHHC9, NMD3, GLDN, CHCHD3, HELZ, UBE2H, NSMAF, ABCC1, SNRPA1, TM9SF3, CYP1B1, PABPC1, MIS18BP1, DTNA, RNASE1,
SDHB, NOTCH3, DHCR24, ADGRA3, AK8, ZNRF1, CALM1, RPL15, RBM39, MREG, RBM47, RPS7, RAB11FIP3, GAPDH, PSME4, UBAP2L, ELOVL6, MACROD1, GINM1, ALG3, SRSF3, SEMA5A, RC3H1, KSR2, PCNX4,
PRRC2C, CTSA, RPS25, PTBP1, FBXL20, RMND5B, PSPC1, EHD4, DNM1L, BRCA2, VAC14, DCAF10, RPL13A, FTH1, LAPTM4A, SPNS1, MRPL13, ATXN2L, HNRNPUL2, PDCD2, ORC5, BRI3BP, AKAP1, PBXIP1, CNKSR3,
SRGAP1, ADAM17, FAM20B, TYMS, RPS21, ATP13A2, ATIC, SPG7, SYNJ2, ABHD17B, PACS1, TMBIM6, IGFBP5, SLC30A5, GNPTAB, NAV1, MAZ, MB21D2, TRAF3, TBC1D16, ARID3A, DHX30, EIF3B, CBFA2T2, LXN,
SPTSSB, SIPA1L3, PPP6R3, GOLGB1, NFATC3, RERE, PEBP1, STARD13, NDUFAF2, CACNA1D, ZBTB7A, ZBTB1, KIFBP, MYOF, PLK5, EDC3, LMBRD1, ARID4B, USP6NL, RORA, CHEK2, GMDS, WWP2, WWOX, PREX1,
BCL2, PHC3, UBE4B, ABHD12, NR6A1, DHX9, ZNRF3, ABHD2, SLC33A1, JARID2, MAN2C1, NKTR, NAA50, LPP, RBBP6, CCDC170, LTBP1, ERGIC2, ZNF43, TIPARP, RBBP8, ATXN1, POLK, DCAF5, AHCY,
LRBA, FGF13, TCERG1, ABL1, EIF4G3, PLOD1, HACD2, DYNC1H1, RPL32, MBD5, MPHOSPH9, GAN, HSP90AA1, LMTK2, FREM2, STC2, RPL19, PHACTR4, TSC22D2, HNRNPU, PPP1R14B, NR3C1, IFT140, MBNL3, DNMBP,
TMTC2, HILPDA, EEF1A1, ENO1, HSPD1, SEC61A1, ADGRV1, LSR, RPS16, NAP1L1, RPS27, CYP1A1, SCARB1, TGOLN2, MAX, CDK13, STIM2, FLOT1, NOLC1, DSCAM, APP, GPAA1, SCAPER, POLR2B, PTPN12,
NFE2L2, CCSER1, TRIM37, TBX2, ZHX3, ZFAND3, GPR157, RPL30, CRKL, ZNF623, RGS6, WWC1, CDK12, INPP4B, ATP9A, RPL7A, NPRL3, DSPP, ITPR2, ASAP1, DIAPH2, IMP4, PDE8A, ST3GAL1, SLC7A5,
RPL27, PSMD2, BCAS3, PPP1R13B, SLC35B1, SETD5, EMC10, NHP2, CARHSP1, PTPN2, CLMN, NEDD9, RPS29, TBK1, VMP1, CAPN1, NHSL1, RABL6, USF3, TKT, OLA1, N4BP3, ANKRD28, KDELR1, MALRD1,
IGFBP4, MBTPS1, GPC6, AOPEP, PSMD4, IER3, CCDC85C, ZFHX3, DCAKD, ESYT2, SLF2, CLTC, GNS, KIAA1549, LMCD1, ZMIZ1, CHD6, CTSH, SYT12, UBN1, THOC2, GPATCH2L, RPL23A, RPS15, ZKSCAN1,
PDZRN3, ZNF106, BRMS1L, FASN, RMDN1, ZDHHC12, SLC12A2, ZNF609, GIPC1, CSDE1, CEP170, ETFA, PTK2, G3BP2, B3GALNT2, SDK1, NOL11, TRPS1, SUMF1, ZFR, COPB2, RUNX2, MSI2, LARGE1, PFDN4,
COG7, ADRM1, CTSD, STRBP, SLC29A2, BPTF, NFE2L1, NAA25, PRKDC, CNIH1, CFDP1, NCOR2, RRAS2, RPL39, CCN5, CLSTN2, ICMT, RPS6KA5, TRAP1, CD47, RACK1, FOXO3, NEDD4L, TPD52, MSH3,
RNPEP, SAMD12, COG5, COX6C, CDKAL1, TXNRD1, CABLES1, NQO1, RBM17, CHD8, PSMC1, ZNF124, SPATS2L, CDC42SE1, NECAB1, LRP5, SORT1, HERC1, RPS8, CA12, NOL10, CDC42BPB, COA1, PSD3, DDI2,
CD24, DTNB, INTS6, AP2M1, NONO, SERF2, RPLP0, ZMYND8, NCKAP1, AKAP13, CDK19, MKI67, LRIF1, ZRANB3, SRRM2, MTDH, NBPF1, TMPRSS4, CASK, COX8A, GRHL2, MDGA2, PSMB5, UNC45A, LAMA4,
COMT, CHCHD2, KIAA1217, TFPI, CBX5, MTHFD1, CERS2, TSEN2, SMARCA4, DNM1, THSD4, ERC2, UGCG, ATP5F1D, TEX14, RBPMS, CMTM6, RPS2, ATP1B1, ZNF512B, UBE2G2, SPIDR, IMMP2L, TMTC3, ATP6V0A2,
BRWD1, RHBDD3, CYB5D2, ATRAID, RPS24, ELF3, SP3, ESRRG, CDC37, HOMER1, TRPC4AP, AP4E1, CUX1, NPM1, WDR89, GLG1, PLCB1, RPL21, TM9SF4, USP3, SERPINA2, RPL38, MLPH, DIS3L2, RPSA

Down-regulated or lower (500):
ABCA2, ABCA5, ABCC3, ABLIM1, ABLIM2, ABR, ABTB2, ACAP2, ACSL3, ACTN4, ADAM10, ADGRG6, ADIPOR2, ADNP, AFAP1, AGO2, AGR2, AKAP11, ALCAM, ALDH5A1, ANK3, ANKIB1, ANKRD11, ANKS1B, ANO6,
AP3D1, APBB2, APOD, APPBP2, AREG, ARHGAP10, ARHGAP11B, ARHGDIA, ARID1A, ARID2, ARL15, ARMC9, ARPC2, ARRDC1, ARSG, ASF1B, ASH1L, ASPM, ATAD2, ATE1, ATP1A4, ATP2C2, ATRNL1, ATXN2, ATXN7,
ATXN7L1, AXIN1, B4GALT1, BAG1, BASP1, BCAS1, BMP7, BMPR1A, BMPR2, BRD4, BRIP1, BTBD7, BZW2, C1QTNF6, CA4, CACNG4, CADM1, CALCR, CANX, CAPRIN1, CAPZB, CASZ1, CCND1, CCT3, CD59,
CDC14A, CDC42, CDC73, CDK17, CDK6, CELSR2, CENPP, CEP55, CEP95, CHD1, CHLSN, CHURC1, CLASP1, CLIC4, CLIP1, CMC2, CMTM8, CMYA5, CNOT4, COL4A5, COL5A1, COPA, CPA6, CREBBP, CSRP1,
CSTPP1, CTBP2, CTNNA1, CTNND2, CYB5B, CYRIB, DAAM1, DBF4, DCAF7, DCDC2, DCTN4, DDB1, DDX6, DENND1A, DENND4C, DGKH, DHTKD1, DHX15, DLC1, DLG1, DNAAF9, DNAJC1, DNM2, DNPEP, DOCK1,
DOP1B, DSTN, DSTYK, DYNC1I2, DYRK1A, ECT2, EDF1, EID1, EIF3D, ELAPOR1, ELOF1, ELP2, EMP2, ENAH, EPB41L2, EPB41L5, EPHA4, EPS15, ERBIN, ERN1, EVL, EXT1, EZR, FAM133B, FANCA,
FBXL17, FHIP1A, FMN1, FNBP1, FRK, FZR1, G2E3, GAPVD1, GATA3, GATAD1, GATAD2A, GATAD2B, GFPT1, GFRA1, GK5, GLCCI1, GNAI3, GNAS, GOLGA3, GPATCH8, GPR137C, GPRC5A, GREB1L, GTF2F2, GTF2IRD1,
GULP1, H2AZ1, H3-3B, HDGF, HDLBP, HIF1A, HIPK2, HIVEP1, HIVEP3, HMCN1, HMGB1, HMGN1, HNRNPF, HP1BP3, HS3ST3A1, HSF1, HSPB1, HUWE1, ICA1, IFI27, IFI6, IFITM3, IGF1R, INF2, IQCN,
IRS1, ITFG1, ITGAV, ITGB1, ITGB4, ITGB6, ITPRID2, JMJD1C, JMY, KAT6B, KCMF1, KCNK5, KCTD3, KDELR2, KDM2A, KDM2B, KDM4B, KDM5B, KIF20B, KIF3B, KMT2A, KMT5B, KRT19, KRT8, KTN1,
KYNU, LARP1, LDLR, LDLRAD4, LGALS3BP, LHFPL2, LIMK2, LLGL2, LMBR1, LMNA, LOC112694756, LONP2, LONRF2, LRP1B, LYPD6, LYPD6B, MAGI3, MAML3, MAP3K1, MAP3K2, MAP3K20, MAP4K4, MAP7, MAPK6, MAPKAP1,
MAPKAPK2, MARCHF6, MARCKS, MARK2, MARVELD2, MAST4, MAU2, MCCC2, MED27, MEF2A, MEIS2, MGRN1, MIDEAS, MKLN1, MLLT10, MPP7, MRTFB, MSH2, MTCH2, MTCL2, MUC1, MYB, MYCBP2, MYH9, MYO16,
MYO1E, MYO9B, NAALADL2, NBPF14, NCOA1, NCOA3, NEBL, NECTIN2, NEO1, NF1, NF2, NFAT5, NFX1, NIBAN2, NOS1AP, NPAS3, NRCAM, NRG3, NRIP1, NRP1, NSMCE2, NT5C3A, NTN1, NUCKS1, NUMB,
NUP88, OGA, OSBP, OSBPL8, OSBPL9, PAIP2, PALLD, PARD6B, PATJ, PAWR, PBRM1, PBX3, PCDH7, PCED1B, PCLO, PFKP, PGR, PHAX, PHB1, PHLDB3, PICALM, PIK3CB, PIK3R1, PIP4K2A, PIP5K1A,
PITPNA, PKP4, PLEKHA5, PLXDC2, PMEPA1, POM121C, POTEF, PPDPF, PPIG, PPP2R5C, PPP4R1, PRC1, PRKCE, PRKG1, PROC, PROSER2, PRR11, PRSS23, PSMC6, PTMS, PTPN14, PTRH2, PUM2, RAB10, RAB1A,
RAB31, RABEP1, RABEP2, RALGAPA2, RALGPS1, RASSF8, RBM15, RCOR1, RDX, RFWD3, RFX7, RHOBTB3, RHOC, RHPN2, RNF115, RNF138, RNF19A, ROCK1, RPL12, RPL28, RPRD2, RPS11, RPS6KB1, RSRC1, RTN4,
S100A10, S100A11, S100A13, SACK1B, SAMD1, SAP30BP, SASH1, SCLT1, SCN8A, SDCCAG8, SEC11A, SELENOI, SEMA3B, SEMA3C, SENP6, SEPTIN6, SERGEF, SERINC3, SERINC5, SEZ6L2, SGCG, SGMS1, SH3BP5, SHANK2, SKA2,
SKIC3, SLC25A26, SLC2A10, SLC2A13, SLC38A1, SLC39A6, SLC4A10, SLC7A2, SLK, SLTM, SMC5, SMIM44, SMURF2, SNTB2, SNX5, SNX6, SPATA7, SPICE1, SPOP, SPTLC2, SQLE, SRP54, STAT1, STAT3, STK40,
SUCLG2, SUCO, SVIL, SYCP2, SYT1, SYT10, SYTL2, SYTL4, TAF15, TAF3, TAF4, TANC2, TAOK3, TATDN1, TBC1D30, TBC1D9, TCF12, TCF7L2, TENM3, TESK2, TET2, TET3, TFF3, TGFB2, THBS1,
THRB, TIAM1, TMEM150C, TMEM164, TMEM243, TNFRSF10B, TNPO1, TOM1L2, TOP1, TOP2B, TPI1, TPM1, TPM3, TPM4, TRA2A, TRAPPC9, TRERF1, TRIM56, TXN2, UACA, UBB, UBE2D2, UBE2E2, UBQLN1, UBTF,
UBXN4, UCK1, USP32, USP34, VAV2, VAV3, VCL, VEZT, VPS13B, VPS35, VTI1A, WASHC2A, WEE1, XPR1, XRCC6, YARS1, YWHAE, YWHAZ, ZC3H14, ZC3HAV1, ZFP36L1, ZFP36L2, ZMYND11, ZNF217, ZNFX1
